Set: BRD-K44779670
Species: Homo sapiens
Database: Harmonizome dataset LINCS L1000 CMAP Chemical Perturbation Consensus Signatures
Set type: small molecule perturbation
Association: gene-small molecule associations by differential expression of gene following small molecule perturbation
Measurement: gene expression by L1000 assay

Increased expression (327):
NFKBIL1 RPS23 CENPO TRAPPC9 DKKL1 SYK RPL41 BCL2L11 CELP RPL7A NOS2 RPL23A RPS18 SYT5 MED9 EPN1 TRPM4 PTCRA CIDEC CES1 BCL2L2 ZNF646 TREML2 DIO3 PITX3
TSPAN1 PDIA2 PBX2P1 PLEKHJ1 ORM1 PEX5 GUCA1B PPP6R2 NCAPH SLC18A3 SLC35C1 MTHFSD MACROH2A2 MT1M ARK2N PLXNA3 ZNF106 PPP1R1A POMC MYL10 CTRL RGS6 FURIN FKBP6 RAB11FIP1
MVD RETSAT ACTL7A KLK12 C6orf47 IGFBP2 MANF PCSK1N PNLIPRP1 PSKH1 ZBTB7B RPLP0 GRIK5 RANBP3 HACL2 CRTC1 TUSC2 ECE2 CSK SIL1 RPS15A GLUL ECEL1 CDC37L1 ROM1
INS ZNF592 HLA-DOA HOXD10 TACO1 RPS10 SLC7A10 CDK5R1 CYP4F12 RPL30 MLXIPL GBX1 TAOK2 CELA2B ALS2CL PPIG SLC5A2 C1orf35 PLA2G2A ADAMTS13 RPL21 IGFLR1 CAMK2B SLC9A6 TDP1
TNPO2 BLTP2 PRMT7 HOXD11 OAZ2 GPR107 TMEM164 KLK14 RXRA PUS3 OSGIN1 BCORL1 TBC1D22A MBD3 PPP2R5D LIPE CLEC10A TBC1D17 ITPK1 ELK1 LRP3 XRCC1 CCDC134 ERCC2 FAM53B
VAPB RNF8 KDM2A ASH2L SLC38A12 VWA7 IDUA TYRO3 B9D2 NEO1 PRKCG MUC6 WDR62 CYTH3 ALOX15 ASIP TCF15 ZFYVE9 IL7R SLC25A28 VRTN CPA1 TPSD1 ESPL1 KCNC2
NUDT2 OSBPL11 DUSP3 RAPGEFL1 FAM168B CALY CALB2 CLBA1 CTRB2 RPL39 SLC9A5 CCDC70 RPS6KB2 ZBTB39 GIT1 ANKRD2 THADA TCF3 B4GAT1 TGM2 DSC2 PRRG2 RBM4 RPL31 MALL
PCDHGA9 PAX9 MYH7B DTX3 PSD CIRBP ZNF444 MKI67 HNF1A ILRUN SBF1 PLPPR3 PACS2 KRT3 ZBTB14 TRAPPC10 PCDHB3 DENND4B LIMS2 MATN4 SLC18A2 SFT2D2 VRK3 PCDHA5 PDXK
BTNL3 CACTIN MYH11 SCMH1 NKX3-1 LMO1 ACTL7B SNPH IGFALS MYO19 PHKG2 ATF7IP2 KHSRP HAND2 ENDOG EDC3 BAZ1B PTPN21 NOX5 MAD2L1BP MYOZ1 BORCS8 ALDOB DPF1 RPLP1
STK11 MRAS RPS9 IQCE TONSL GDPD2 TCAP UNC93B1 RPS13 LIMK1 ACTR1A TATDN2 SLC6A16 SIGLEC5 SFMBT1 AQP7 APOA4 USP19 ZNF552 SIX5 USP5 PIP4K2B MYL7 TMPRSS11E DCAF15
XYLB APLP1 CCNH PEX2 MMP12 CHPF FASTKD4 ZNF839 PICK1 TFDP2 PNPLA2 FGF21 TEDC2 SACK1E PBRM1 AOC1 KDM5B ZNF35 BMP8A RIPK4 VPS4A GPR162 PSTPIP2 DNASE1 ZC3H13
LANCL2 RPL9 SOX2 RPS15 TCN1 CD1C SPAG5 FZD8 ARHGEF4 CELA3A MMP10 CNN1 CEACAM3 H1-2 CELA2A UNC119B SMARCC1 ID4 GCHFR PSAP KCNIP2 F3 EDA TERF2 BMP7
IQCC SEMA6C GP1BB PLCB2 CHD3 CTIF PALLD GRK1 FOXJ2 MARCHF2 RPS14 FIRRM MPPED1 TIMM22 CEBPE DDX24 VWA5A ASIC4 TLE6 ULBP2 LIG1 LRP8 CDX2 CLPS BRAF
CACFD1 CRNN

Decreased expression (376):
MMP27, TMEM50A, TCP10L, ATG10, LGALS13, HADHB, NME1, PYCR1, LINC00588, IFNA4, PRKG1, AK5, PLXDC1, CTSL, CA1, FANCL, S100A11, ITGA4, DYM, ABI3BP, TRPC3, ST8SIA3, TRPM2, CSN3, FAM76A,
F2RL3, GRM7, COL8A2, SPTLC3, GDF11, ATP5MC2, GRM6, MRPS30, TMEM109, H2BC14, CHD2, HECW1, TECTA, MUC7, SCIN, GRPR, CACNB2, RALGPS2, LATS1, HS3ST3B1, SNRPF, FRMPD4, SCGB1D1, EMID1, PPT1,
SH2D3C, MAGIX, SLC35F2, CFAP68, CCDC30, AMELX, ZFP2, CDKN2A, IFNA5, STC2, DIS3, FAM110B, NLGN1, HNRNPR, RUNX1T1, HLA-F-AS1, GRIA3, AZGP1P1, HSPA9, KCNJ2, KLHL29, ZNF682, TYMS, WDR45B, MAB21L1,
ENO1, CROCCP3, SLC25A6, SCN7A, CNGB3, ZNF345, LOXL2, ZFHX4, DNAJC28, PLA2G4C, TAF1D, RIC3, CYP2U1, DENR, IFNA14, LOC100130331, ASIC1, GDF10, TRPC5, IFNA21, SCARF1, LDLRAD4, NOAZFP, PPEF1, NPY2R,
TAS2R4, FZD4, DIAPH3, UNC5C, ARL15, CCDC198, TMEM204, RBPMS, NEK1, IFNA10, MCM3, FOXI1, TAS2R8, SDCBP, BTBD18, CYP39A1, REXO2, SEPTIN9, UBA2, PSG1, PCDH11X, PYCARD, PAIP1, SNRPE, SENP7,
TRIO, MID2, TBC1D29P, SEPTIN2, ENOPH1, SLC45A2, OR2B2, ADGRF5, MC2R, CCDC82, WSCD2, ZBTB44, IFNA7, VEZT, FN3KRP, ASCL3, NPY6RP, CDC14A, H2AZ1, EVC, GP6, IRAK3, BTN1A1, SLC22A2, STAB1,
GNG12, APAF1, NBEA, CTDSPL, DCHS1, MRPL3, SKIC3, CHTOP, RUNX2, KCNJ3, CUL5, FBXO4, GNPAT, ITPR2, CSAD, LAMA4, PLK2, NMBR, CER1, DDX10, ANXA2, LGI1, H2BC3, GHR, TSPAN9,
SMIM14, ADAMTS6, PRR16, MYRIP, PPP1R9A, CACNB4, PPBPP2, RPS25, HSD17B7, ADGRA2, MAGED2, IARS2, IGFBP7, HCN4, PCBD1, HTR2C, RTN4, MSTN, EPB41L2, IKZF2, NPPB, TAS2R14, MTUS2, ARMC9, SEC14L3,
MBTD1, PDE6B, LGALS1, OR6A2, NPM1, TMOD2, ZIC4, BPNT1, GNL3L, WRNIP1, RAPGEF4, KCNK3, FGF12, PPP4R1, G3BP1, CDK2AP1, EOLA2-DT, ARHGEF12, MC5R, MAGEC3, ATXN3L, SGCE, TEX41, LDB2, ZNF223,
TRPM1, SLC5A4, EGLN3, PRKAR1A, AMPD3, RGS5, PDHA1, SP100, TMEM144, NEU3, P2RX7, ITGB1BP1, SSR2, SLC39A6, SCN10A, CNIH4, KRTAP4-7, SH3BGRL3, SUMO4, CUBN, VIP, AGMAT, DNAJC9, TMEM147, IL20RA,
SEMA3A, ANXA2P2, IL37, UTP18, SPRY4, PGRMC1, GRM3, PROCR, ZFP30, RB1CC1, FNBP1L, ATF6B, TRPC6, HTR1F, NANOG, CTAGE11P, IKZF3, PTPN12, DSC1, NAP1L1, CST1, HHAT, ITGA1, GIMAP6, XPOT,
CCND2, FGF20, ALG13, ACKR4, IFNA1, KNL1, ARMCX1, ZKSCAN8, CASD1, TANC2, TPI1, COPZ1, MACROH2A1, LIMS3, ZWINT, VDAC2, PCLO, CNKSR2, LAG3, MRPS16, LIMCH1, LRRC37A4P, CEP83, NRIP2, DLG2,
GRM5, GALNT7, TAS2R13, ADGRL2, GNG5, LBH, PPM1F, OGG1, ITGAV, CYSLTR1, KRIT1, LIMS1, GSTA3, GLRA1, RASA1, FAR2, ZNF695, YARS2, MYOF, FAM114A2, NGFR, ABCD2, ERBB3, CNDP2, MRPL9,
FHL2, ABCB1, PIP, OAS1, TOX, ENOX1, MYOC, ESRRG, TMX1, DDX3X, TUBB6, PICALM, TLL1, GNG13, USP48, PAX4, GRM8, ADGRV1, ZNF780B, DPP4, ELOVL5, CSPG4, MICU1, HNRNPH1, SOX10,
KCNJ8, FBXL7, NDUFAF7, TMEM120B, PTER, RTRAF, PTGER2, KLHL28, ADAMTS3, HDHD5, QTGAL, PHC3, DAB1, PRSS12, ACSL6, USP32P2, KCNC3, RNF44, KRT35, FAM86C1P, DZIP1, USH2A, EIF2B1, ARHGAP29, PCDH12,
HIGD2A
